# CPC006 VCAP 6H-mln4924-11.1

Organism: Homo sapiens
Source: Enrichr library LINCS L1000 Chem Pert
Set type: genes differentially expressed after treatment with a drug or compound
Resource: https://clue.io/

Up-regulated or higher (113):
- CANT1 (calcium activated nucleotidase 1)
- TIMM9 (translocase of inner mitochondrial membrane 9)
- TMEM258 (transmembrane protein 258)
- SKIC2 (SKI2 subunit of superkiller complex)
- IL17RC (interleukin 17 receptor C)
- POLD4 (DNA polymerase delta 4, accessory subunit)
- ABAT (4-aminobutyrate aminotransferase)
- HSP90B1 (heat shock protein 90 beta family member 1)
- P4HTM (prolyl 4-hydroxylase, transmembrane)
- MRPL19 (mitochondrial ribosomal protein L19)
- DTL (denticleless E3 ubiquitin protein ligase adapter)
- GTF2H2B (general transcription factor IIH subunit 2B (pseudogene))
- EP300 (EP300 lysine acetyltransferase)
- GOSR1 (golgi SNAP receptor complex member 1)
- DENND5B (DENN domain containing 5B)
- CAMKK2 (calcium/calmodulin dependent protein kinase kinase 2)
- FBXL12 (F-box and leucine rich repeat protein 12)
- CASC3 (CASC3 exon junction complex subunit)
- EPS8L2 (EPS8 signaling adaptor L2)
- TAFAZZIN (tafazzin, phospholipid-lysophospholipid transacylase)
- P2RY13 (purinergic receptor P2Y13)
- GRN (granulin precursor)
- PKP3 (plakophilin 3)
- AMZ2 (archaelysin family metallopeptidase 2)
- DCUN1D4 (defective in cullin neddylation 1 domain containing 4)
- CEP290 (centrosomal protein 290)
- RRP8 (ribosomal RNA processing 8)
- ATXN10 (ataxin 10)
- HDC (histidine decarboxylase)
- CYLD (CYLD lysine 63 deubiquitinase)
- CAT (catalase)
- RBM15B (RNA binding motif protein 15B)
- RARB (retinoic acid receptor beta)
- ID4 (inhibitor of DNA binding 4)
- CDHR1 (cadherin related family member 1)
- CRY2 (cryptochrome circadian regulator 2)
- AKAP13 (A-kinase anchoring protein 13)
- LPGAT1 (lysophosphatidylglycerol acyltransferase 1)
- SYNGR3 (synaptogyrin 3)
- ABCD3 (ATP binding cassette subfamily D member 3)
- EIF4ENIF1 (eukaryotic translation initiation factor 4E nuclear import factor 1)
- CCNK (cyclin K)
- ESR1 (estrogen receptor 1)
- LOXL1 (lysyl oxidase like 1)
- AURKB (aurora kinase B)
- INVS (inversin)
- CD81 (CD81 molecule)
- EXOC1 (exocyst complex component 1)
- CBX3 (chromobox 3)
- LYRM1 (LYR motif containing 1)
- POP4 (POP4 ribonuclease P/MRP subunit)
- CCR3 (C-C motif chemokine receptor 3)
- TLCD3A (TLC domain containing 3A)
- SPICE1 (spindle and centriole associated protein 1)
- STX1A (syntaxin 1A)
- DDB2 (damage specific DNA binding protein 2)
- AP3S2 (adaptor related protein complex 3 subunit sigma 2)
- FBP2 (fructose-bisphosphatase 2)
- CDX1 (caudal type homeobox 1)
- ASS1 (argininosuccinate synthase 1)
- PNLIPRP2 (pancreatic lipase related protein 2 (gene/pseudogene))
- HCG4B (HLA complex group 4B)
- CAPRIN1 (cell cycle associated protein 1)
- KRT31 (keratin 31)
- C2orf68 (chromosome 2 open reading frame 68)
- ASRGL1 (asparaginase and isoaspartyl peptidase 1)
- SMYD3 (SET and MYND domain containing 3)
- AGO2 (argonaute RISC catalytic component 2)
- AKAP9 (A-kinase anchoring protein 9)
- HADHA (hydroxyacyl-CoA dehydrogenase trifunctional multienzyme complex subunit alpha)
- ANK1 (ankyrin 1)
- FAM50A (family with sequence similarity 50 member A)
- PRPF18 (pre-mRNA processing factor 18)
- MVB12B (multivesicular body subunit 12B)
- NR0B1 (nuclear receptor subfamily 0 group B member 1)
- DICER1 (dicer 1, ribonuclease III)
- ID3 (inhibitor of DNA binding 3)
- KIR3DL1 (killer cell immunoglobulin like receptor, three Ig domains and long cytoplasmic tail 1)
- ALDOB (aldolase, fructose-bisphosphate B)
- ZNF148 (zinc finger protein 148)
- ANKRA2 (ankyrin repeat family A member 2)
- ITGB2 (integrin subunit beta 2)
- RNF34 (ring finger protein 34)
- ST8SIA2 (ST8 alpha-N-acetyl-neuraminide alpha-2,8-sialyltransferase 2)
- ARHGAP19 (Rho GTPase activating protein 19)
- IFT74 (intraflagellar transport 74)
- AOX1 (aldehyde oxidase 1)
- ITGB3 (integrin subunit beta 3)
- AURKA (aurora kinase A)
- BNC2 (basonuclin zinc finger protein 2)
- RRP1B (ribosomal RNA processing 1B)
- PTK2B (protein tyrosine kinase 2 beta)
- HEY1 (hes related family bHLH transcription factor with YRPW motif 1)
- RAC2 (Rac family small GTPase 2)
- EHD2 (EH domain containing 2)
- ABCA1 (ATP binding cassette subfamily A member 1)
- NR2F6 (nuclear receptor subfamily 2 group F member 6)
- CENPC (centromere protein C)
- ADAM11 (ADAM metallopeptidase domain 11)
- ERGIC3 (ERGIC and golgi 3)
- URI1 (URI1 prefoldin like chaperone)
- CLN3 (CLN3 lysosomal/endosomal transmembrane protein, battenin)
- RPAP1 (RNA polymerase II associated protein 1)
- ACTB (actin beta)
- GZMB (granzyme B)
- KANSL1L (KAT8 regulatory NSL complex subunit 1 like)
- HTR3A (5-hydroxytryptamine receptor 3A)
- APPBP2 (amyloid beta precursor protein binding protein 2)
- ARHGAP22 (Rho GTPase activating protein 22)
- ERLIN1 (ER lipid raft associated 1)
- NR0B2 (nuclear receptor subfamily 0 group B member 2)
- REEP5 (receptor accessory protein 5)
- AASS (aminoadipate-semialdehyde synthase)

Down-regulated or lower (99):
ABHD2 ADAM20 ADSL AFF1 AKT1 ALDH1A3 ALDH2 ALDH3B1 ALG12 ANAPC5 APOE ARID5B ATF4 ATF7IP ATG9A ATIC ATP6V0C ATXN2L B9D2 BRD3OS CA12 CACNA1I CACYBP CADM4 CALM1
CCDC144A CCHCR1 CCL17 CCNC CCNH CD27 CDC14B CDC23 CDKN2D CENPS CHML CR2 DBF4 DLK2 DUSP14 DYRK1B EEF1D ENPP1 ETF1 FBXO11 FRMPD1 GABRA6 GARRE1 GINS2 GNAT1
GPR161 GTF2E2 HBS1L HMGCS1 HNRNPH2 IDH2 IDUA IGFBP1 IGFBP2 IGHM IRF5 KIF3B KLHDC8A KLK13 KNG1 KNL1 L1CAM LILRB3 LMF2 LOC440434 LOC440792 LPCAT4 MARS1 NEU2 NFIB
NR2E3 NRP1 NUP133 NUP93 OXA1L PGM1 PKIG PLCB3 PLS1 PROM1 PROS1 PVALB PVR RABGAP1L RASA1 RTN3 STK39 TMEM132A TP53BP1 TRAPPC6A YRDC ZNF451 ZSCAN18 ZSCAN2
